Set: CPC006 HA1E 24H-BRD-K57080016-80.0
Species: Homo sapiens
Database: Enrichr library LINCS L1000 Chem Pert
Set type: genes differentially expressed after treatment with a drug or compound
Resource: https://clue.io/

Up-regulated or higher (159):
HLA-DRA AGA IL17RC KHSRP APMAP ARHGEF18 OR7A5 ENPP1 DHRS7 CLEC11A CLEC10A ASB6 FSTL3 ARIH1 C11orf71 ASF1B H2BC8 GART ZNF816 CDC14A CUL3 BCLAF1 CNOT1 AVIL RBPMS
DR1 STIMATE AIF1 ASPA GTPBP8 CLDND1 NOTCH1 MPC2 PC ZNF813 PGGT1B HLF CD4 DUSP7 CACNG5 CD28 APOE COPS8 AKR1C3 INTS9 CETN2 CALM1 ARID5B IGSF9B ADRA2B
QPCTL CD33 VPS35L DNAJA2 HEXB H3C11 ATG4A CCDC25 ISL1 TSKU DGCR6L HDGFL3 ATXN2L GOLGA1 NRG1 CACNG4 CDC14B CALCB EIF4E NPHP4 NCR1 CNPPD1 CFLAR ARMC6 CD58
BTBD2 BRD4 NFIL3 GGTLC1 TRAM1 TPI1 SYK POLR2I TMEM50A CALU BAP1 ATG13 CBFA2T2 NOP14-AS1 COPS7B HEMK1 DYRK2 RGS2 DPT NAV2 DHX15 DGCR8 EPRS1 STK10 DHRS12
FFAR2 CDC42EP1 PCCB EMG1 ME2 ZNF10 ENTPD4 ALDH1L1 PTPRF B4GALNT1 CDC20 DAPK1 FMO3 NOX4 PIK3C3 ARHGEF3 WIPF2 LRPAP1 MIR9-1HG AGPAT5 TMEM230 PRCP GALNT3 RBCK1 SND1-IT1
TRIM13 SPAG7 CCNC GAA FLJ42627 ADH5 SDHB CCDC59 FBXL12 AP2B1 GGT1 ZNF814 CBLL1 DNAJC6 APBB2 APOOL SLC5A6 PTGDR RAP1GAP FGFR2 GP9 KRT5 RAD23A CDK13 CGA
GET1 ACOX1 DNASE1L2 ITPR1 CHI3L1 CCNI HHLA1 AASS AIRIM

Down-regulated or lower (75):
- ABCA5 (ATP binding cassette subfamily A member 5)
- ABCA6 (ATP binding cassette subfamily A member 6)
- ABCC5 (ATP binding cassette subfamily C member 5)
- AGER (advanced glycosylation end-product specific receptor)
- AMACR (alpha-methylacyl-CoA racemase)
- ANO2 (anoctamin 2)
- AQP1 (aquaporin 1 (Colton blood group))
- AQP7 (aquaporin 7)
- ARHGAP19 (Rho GTPase activating protein 19)
- ARHGAP22 (Rho GTPase activating protein 22)
- ATG3 (autophagy related 3)
- ATP6V0C (ATPase H+ transporting V0 subunit c)
- ATP8B2 (ATPase phospholipid transporting 8B2)
- ATXN7L1 (ataxin 7 like 1)
- BBIP1 (BBSome interacting protein 1)
- BCL2L10 (BCL2 like 10)
- BHLHE40 (basic helix-loop-helix family member e40)
- BLCAP (BLCAP apoptosis inducing factor)
- CA4 (carbonic anhydrase 4)
- CACNA1I (calcium voltage-gated channel subunit alpha1 I)
- CAPNS1 (calpain small subunit 1)
- CCDC144A (coiled-coil domain containing 144A)
- CCL5 (C-C motif chemokine ligand 5)
- CDC42EP4 (CDC42 effector protein 4)
- CHMP6 (charged multivesicular body protein 6)
- CHP2 (calcineurin like EF-hand protein 2)
- CNNM3 (cyclin and CBS domain divalent metal cation transport mediator 3)
- COL11A2 (collagen type XI alpha 2 chain)
- COL4A3 (collagen type IV alpha 3 chain)
- COMMD8 (COMM domain containing 8)
- CPNE6 (copine 6)
- CSNK1A1 (casein kinase 1 alpha 1)
- CYP2A6 (cytochrome P450 family 2 subfamily A member 6)
- DOCK5 (dedicator of cytokinesis 5)
- DPP6 (dipeptidyl peptidase like 6)
- DRAM1 (DNA damage regulated autophagy modulator 1)
- ECHDC1 (ethylmalonyl-CoA decarboxylase 1)
- EFHC1 (EF-hand domain containing 1)
- EHD1 (EH domain containing 1)
- EHMT1 (euchromatic histone lysine methyltransferase 1)
- EIF2B3 (eukaryotic translation initiation factor 2B subunit gamma)
- EPHA3 (EPH receptor A3)
- EPHX2 (epoxide hydrolase 2)
- FAM149A (family with sequence similarity 149 member A)
- FAM149B1 (family with sequence similarity 149 member B1)
- FAM153A (family with sequence similarity 153 member A)
- FXYD7 (FXYD domain containing ion transport regulator 7)
- GABRR2 (gamma-aminobutyric acid type A receptor subunit rho2)
- GNA11 (G protein subunit alpha 11)
- GP2 (glycoprotein 2)
- HCN2 (hyperpolarization activated cyclic nucleotide gated potassium and sodium channel 2)
- HDAC6 (histone deacetylase 6)
- HLA-DMA (major histocompatibility complex, class II, DM alpha)
- HS6ST1 (heparan sulfate 6-O-sulfotransferase 1)
- IL16 (interleukin 16)
- IMPG1 (interphotoreceptor matrix proteoglycan 1)
- IPO7 (importin 7)
- ITCH (itchy E3 ubiquitin protein ligase)
- ITGA2B (integrin subunit alpha 2b)
- KCNJ3 (potassium inwardly rectifying channel subfamily J member 3)
- KRT4 (keratin 4)
- LBP (lipopolysaccharide binding protein)
- LDLRAP1 (low density lipoprotein receptor adaptor protein 1)
- LINC01565 (long independently transcribed non-coding RNA 1565)
- MAP3K12 (mitogen-activated protein kinase kinase kinase 12)
- NR0B1 (nuclear receptor subfamily 0 group B member 1)
- NR0B2 (nuclear receptor subfamily 0 group B member 2)
- NUP50 (nucleoporin 50)
- PLS1 (plastin 1)
- PPP2R5D (protein phosphatase 2 regulatory subunit B'delta)
- PTPN1 (protein tyrosine phosphatase non-receptor type 1)
- PVR (PVR cell adhesion molecule)
- RGS10 (regulator of G protein signaling 10)
- SH3BP5 (SH3 domain binding protein 5)
- STK38 (serine/threonine kinase 38)
